# NFE2L2 KO MOUSE GSE18344 CREEDSID GENE 961 DOWN

Organism: Mus musculus (genes given as human orthologs)
Source: ChEA3 benchmark signatures
Content: genes that go down after a single transcription factor is knocked out, knocked down or overexpressed (GEO study)

Genes (317):
TNN, ADGRG1, TMEM38A, TNNT1, ME1, CLEC10A, ATP2A1, NRAP, CMYA5, FBP1, PPP1R36, GPX2, PIGR, WIF1, FNDC5, CSRP3, ANKRD1, FAM25C, GSTA3, AOC3, ISLR, MT4, CDH2, SLN, MYLK3,
MCRIP2, PFKM, CPXM1, NEB, SLC12A5, LMOD2, LRRC26, ANXA9, PLIN4, CFAP52, DEFB104A, BCL3, GPLD1, BEX1, CLEC3B, HSPA1A, SLC22A3, PM20D1, TLE6, ENO3, SERTAD4, CR2, SMPX, SAXO4, ACTN3,
UGT1A10, MYH6, OBSCN, AOX1, FOXJ1, PYGM, HAS1, MYOM2, MS4A1, TRIM54, IGFBP2, ACTN2, MLIP, SLC25A12, KCNJ13, LDB3, PLA2G2D, EPHX2, TNFRSF13C, TNFAIP2, SOCS3, TMEM45B, RYR2, TNNC2, CALML3,
TMEM132C, LRTM2, WNT11, FAM3D, DHRS7C, KRT15, THRSP, ATF3, NIPAL1, RETN, LCE1D, CKM, MYOM1, TRIM5, GSS, NQO1, ACSM1, CWC22, COX8BP, GDPD2, CYP26B1, MYL4, BPIFA1, SRL, SLC2A4,
KDELR3, CTHRC1, SH2D4A, TMEM212, CORIN, LRRC18, XIRP1, LSM4, BAG2, CORO6, FGF12, TRABD2B, IGHG1, APLNR, KIF26B, GSTM2, LCE1C, KRTDAP, ABCB6, LCE3A, COX7A1, RHOU, NES, CKMT2, HRC,
MYOT, TRDN, CD55, AOC1, SLC27A2, SLC40A1, GSTA4, MFAP5, CFAP263, APOBEC2, GSTT1, LBP, ASGR1, CIDEC, EGR3, TMEM182, TNNT2, TNNT3, HSPB7, LRRC36, FHL2, MT3, AK8, SMIM8, SPRR3,
ACTC1, RBM46, EEF1A2, BANK1, REG3G, GSTM5, FRMD5, LORICRIN, CD5L, TPD52L1, NPPA, GLYCAM1, PF4, CLEC1B, APOC1, OLFML2A, TIMMDC1, VAT1L, COX6A2, AKAP14, HMOX1, CYP1B1, SYNPO2L, ASB2, ACOX2,
NDRG4, MARCO, RPS4XP3, TNNC1, GSG1L, LYPD2, MYL11, CNFN, MYL7, PRDM8, MZB1, PLA2G4B, VIT, NGEF, JPH2, RSPH1, TCAP, DGAT2, TTN, NFE2L2, SPTSSB, PPP1R1B, MB, MYL3, MDH1B,
NEK5, CD19, GSTM1, RSPH14, CHDH, CRISPLD1, FABP4, KCNH2, CRCT1, TRIM63, DMKN, SLC5A12, LRRN4CL, DACH1, MYOZ2, SLC43A1, BBOF1, KRT78, PDE4DIP, FADS2, SGCA, CMTM8, MFAP2, ALDH3A1, SULT1D1P,
SPIB, ITGB1BP2, LTF, SLC35G1, ARSK, FCMR, FSD2, CDHR4, MYH8, PLN, MTSS2, IGF1, LRAT, SFRP2, MEIG1, SOWAHB, SLC47A1, GDF10, RNF128, CLYBL, ACSM3, SUSD2, MYH1, HAMP, GPD1,
PGAM2, BPIFB1, SBSPON, LCE1B, CDHR3, LGALS7, PPBP, UCP1, SELL, LCE3C, EGR1, FETUB, CMBL, CFD, AMY1A, HSPB6, TNNI3, TXLNB, GATA5, PENK, SLC25A35, KPRP, TUBB1, ADIG, GSN,
PIR, MYL1, OSGIN1, PCK1, YIPF7, ACTA1, PGD, KLHL41, GCLC, CD177, TNNI2, FAM171B, CHEK2, PON1, PCP4L1, ADA, KRT4, EVPL, KRT13, TCEA3, ART1, VSIG4, PLEKHA6, ASPRV1, L3HYPDH,
ADIPOQ, MYBPHL, STMND1, ALDH1B1, LY6D, MRGPRF, KCNN2, CD79A, TXNRD1, H19, HRNR, CASQ2, GSTZ1, PPIL6, HDC, PRG4, IZUMO4
